Set: Mehp 20393 rat GSE4514 sample 3577
Species: Rattus norvegicus
Database: Enrichr library Drug Perturbations from GEO
Study: GSE4514
Set type: genes differentially expressed after treatment with a drug or compound
Resource: http://www.ncbi.nlm.nih.gov/geo/

Up-regulated or higher (418):
Abi2, Abracl, Acyp1, Adam32, Adam3, Ahctf1, Akap12, Amotl2, Ap1ar, Ap3d1, Arl13b, Arl3, Arl4a, Arpc3, Art3, Asxl2, Atf1, Atp5f1c, Atp6v1g1, Atxn2, Atxn2l, B3galnt1, Baz1a, Bcap29, Bloc1s4,
Bscl2, Btaf1, Btf3, Bub1, Cacul1, Cacybp, Cage1, Calm1, Cand1, Catspert, Catsperz, Ccdc136, Ccdc181, Ccdc30, Ccnk, Ccnyl1, Cct2, Cd164, Cdc42ep3, Cdc73, Cenpk, Cep120, Cep19, Cep63, Cep85,
Cetn1, Cetn4, Cfap184, Cfap36, Cfap45, Cfap97, Ckap5, Cks2, Cmtm2a, Cnih4, Cnot1, Coprs, Cpt1b, Crat, Crisp2, Csde1, Cul4a, Cyct, Cyp26b1, Dazap1, Dctn2, Dctn5, Dcun1d5, Ddx1, Ddx5,
Dedd, Dhx36, Dhx40, Dhx9, Dis3l, Dmxl2, Dnaaf1, Dnajb9, Dnajc15, Donson, Drc3, Dtd1, Dync1h1, Dync1i2, Dync2h1, Dynlt1, Echdc1, Ect2, Eef1b2, Efhc1, Efhd1, Egr1, Eif2s2, Eif3d, Eif3g,
Eif4ebp2, Eif4g2, Eif4g3, Elavl1, Elof1, Elovl2, Espn, Etl4, Exd2, Fabp9, Fam216a, Fam50b, Fbl, Fbxl5, Fbxo3, Fbxo30, Fbxw5, Fcho2, Fndc3a, Fnip1, Fxr1, Fyco1, Fyttd1, Ggact, Gkap1,
Glrx3, Glt8d1, Golph3l, Gstm5, Gtf2a2, H2az1, Hace1, Hadhb, HBA1, Hbb-b1, Hdac2, Hirip3, Hmgb2, Hnrnph1, Hnrnph3, Hnrnpk, Hnrnpl, Hnrnpll, Hnrnpr, Hnrnpu, Hspa2, Hspa5, Hyls1, Ier3, Ift20,
Ift74, Ift88, Ints13, Iqub, Itgb3bp, Iws1, Kat7, Kdm3a, Kdm4d, Klhl9, Kpna2, Kpna4, Krit1, Larp1, Ldhal6b, Lias, Hbbl1, LOC100360828, LOC100362049, LOC100364488, Bbip1, LOC100910573, Ube3al1, LOC103694174, LOC287274,
LOC363306, C17h6orf62-ps1, C1h9orf40, Samtor, Rbbp4, Srrt, C5h8orf88, Lrrc46, Lrrc58, Luc7l2, Lyar, Lypla1, Lztfl1, Macroh2a1, Map3k1, Marchf11, Mark2, Matr3, Mbtd1, Mdc1, Mdm4, Med10, Med26, Med7, Meig1,
Coxfa4l3, C1h6orf118, Mis18a, Mki67, Mns1, Mphosph8, Mprip, Mrgbp, Mrpl1, Msl3l2, mt-Nd3, Mt3, Mtch2, Mtmr6, Mtrex, Mtx2, Pwwp3a, Mycbp, Myef2, Myl12a, Nasp, Nckap1, Ndufb4, Ndufs1, Nfat5,
Nktr, Nme7, Nol7, Nop58, Npm1, Nsun2, Ntpcr, Nucleolin, Nudt4, Nup153, Nup88, Oscp1, Oxr1, Pacrg, Parg, Pbk, Pcbp2, Pcbp3, Pcgf5, Pcgf6, Pcm1, Pcmtd2, Pcnx1, Pctp, Pdcd5,
Pex13, Pfkp, Pgp, Pgpep1, Phtf1, Pik3c2a, Pkib, Plaat5, Pnrc1, Polr2k, Ppm1g, Ppp1cc, Ppp1r42, Prpsap2, Psma3, Psmc2, Psmc5, Psmd12, Psmd2, Psmf1, Ptges3, Pum1, Qki, R3hdm1, Rab14,
Rab1a, Rab2b, Rad18, Ranbp6, Rb1cc1, Rbm26, Rbm3, Rbm44, Rbm5, Rchy1, Recql, Retreg2, Rfc4, Rfx4, Tmbim7, C9h2orf69, Bltp1, RGD1308143, Prxl2a, C8h15orf61, Tslig2, Hpf1, Rbbp4l1, Riok3, Rnf10,
Rnf139, Rnf2, Ropn1l, Rpl21, Rpl22l1, Rpl29, Rpl30, Rpl32, Rpl36al1, Rps15, Rps21, Rps25, Rhoal1, Sae1, Sap130, Sarnp, Sccpdh, Sdcbp, Sec61a2, Sephs2, Serbp1, Serf1, Serinc1, Serinc3, Set,
Sf3b1, Sh3glb1, Simc1, Siral2, Skil, Slmap, Smc4, Smc6, Snrpel1, Snrpg, Snx2, Spa17, Spata6, Spidr, Sptan1, Srrm2, Srsf11, Ssx2ip, Stag3, Stt3b, Stx18, Sub1, Sugp2, Sugt1, Sumo2,
Supt20h, Supt5h, Svip, Sycp2, Sycp3, Syne2, Taf7l, Tbca, Tbpl1, Tcp1, Tcp11l2, Tdrd1, Thoc1, Thoc7, Timm8b, Tm2d3, Tm9sf2, Tma7, Tmbim4, Tmsb10, Tnpo3, Tob1, Tomm70, Tp53bp2, Tra2b,
Tram1, Trim14, Trim24, Trim28, Trim37, Tsc22d2, Tspyl1, Ttyh1, Tusc3, Txnrd3, Ubap2, Ubc, Ube2d2, Ube2d2b, Ube2o, Ubr5, Uchl3, Uchl5, Uqcrq, Usp1, Usp2, Usp33, Vcl, Vcp, Vdac2,
Vps13b, Vps29, Washc1, Washc3, Wasl, Wbp11, Wdr11, Wdr77, Wnk1, Xpo1, Ybx2, Ythdc1, Ywhaq, Zdhhc20, Zfp212, Zfp280b, Zfp281, Zfp367

Down-regulated or lower (182):
Aard, Abhd4, Acsbg1, Actb, Actg1, Akr1b1, Arf1, Asns, Atp5f1a, Atp5f1b, Atp5f1e, Atp5mc2, Atp5mg, Atp5pd, Atp6v0c, B2m, Bsg, C1qbp, Calm3, Cct4, Cct5, Chchd2, Cited1, Clu, Cnbp,
Cox5b, Cox6a1, Cox6c, Coxfa4, Cst12, Cst3, Cst9l, Ctsb, Cyp17a1, Dazap2, Dbi, Defb24, Dstn, Dynll1, Ech1, Eef1a1, Eif3e, Eif3l, Fabp3, Fam229b, Fau, Fth1, Gapdh, Gdi2, Glul,
Gsta1, Gstm1, Gstm2, Gstm7, H3f3b, Hao2, Hmgcs2, Hmgn1, Hsd3b1, Hsp90ab1, Hsp90b1, Hspa8, Igfbp2, Igfbp7, Inha, Insl3, Itm2b, Itm2c, Laptm4a, Lgals1, Eef1a1l2, LOC100360491, LOC100360507, LOC100363838, LOC501091,
Rps2-ps42, Mapk3, Mapre1, Marcksl1, Mif, Morf4l2, Mrfap1, mt-Co1, mt-Co2, mt-Cytb, mt-Nd1, mt-Nd2, Mtch1, Ndufb11, Nedd8, Npc2, Oaz1, Oaz2, Ociad1, Pabpc1, Pebp1, Pole4, Ppia, Ppib, Ppp1ca,
Ppt1, Prdx1, Prdx2, Prnp, Psap, Psma2, Psmb3, Psmd8, Ptma, Ptpa, Rack1, Reep6, Rhoa, Rpl10, Rpl12, Rpl15, Rpl17, Rpl18a, Rpl19, Rpl22, Rpl26, Rpl27a, Rpl35, Rpl4, Rpl41,
Rpl5, Rpl7a, Rplp0, Rplp1, Rps10, Rps11, Rps12, Rps14, Rps15a, Rps16, Rps17, Rps19, Rps2, Rps20, Rps23, Rps26, Rps27, Rps28, Rps29, Rps3a, Rps5, Rps7, Rps9, Rpsa, Serpina5,
Shbg, Sin3b, Skp1, Slc25a3, Slc25a30, Slc25a4, Slc25a5, Snrpb, Snrpd3, Snu13, Sod1, Spcs1, Ssr1, Swi5, Tacc1, Tekt1, Timm13, Timp2, Tmbim6, Tmed2, Tmsb4x, Tpt1, Tuba1c, Txn1, Txnip,
Ubb, Ube2s, Uqcrfs1, Vim, Wfdc10a, Xpnpep1, Zwint
